Organism: Homo sapiens
Source: Enrichr library RummaGEO DrugPerturbations 2025
Set type: genes differentially expressed after treatment with a drug or compound
Resource: https://rummageo.com/

Up-regulated or higher (1383):
TBX21, GOLGA6L9, AASS, RPUSD4, RAD9A, TSPYL2, RARS2, AKAP17A, NFE2L2, ATG2B, NANS, ZNF394, TBK1, PLEKHM1, DNAJA1, ITGAX, PNPLA8, POLR2C, LRSAM1, EML5, USP14, PLOD1, B4GALT1, PSMB7, RBM4,
CCDC88B, HSP90B1, KIAA0319, SDCBP, ZNF189, PFDN5, BEND4, SERINC3, NDRG1, ASNS, SLC25A51, GKAP1, TTC1, SERPINB8, TRAF6, FYN, CEP170B, HARS1, COPS4, UBXN8, NBPF1, YPEL2, KDM6B, PHACTR4, ITGA2,
ABCB7, TUBB2A, ZNF350, ABCB6, FAM8A1, SARS1, HDLBP, HSPA2, ZNF16, SNIP1, IGSF1, TAF1D, MED27, SLC38A6, RPS3A, VDAC3, SIRT2, RPL6, ABCC5, TM2D3, TRMT112, RPL3, POPDC3, PIK3CG, NAMPT,
ZNF771, PSME4, CCPG1, MYCBP2, SFXN5, GCH1, ZSCAN20, MAP3K9, C16orf46, MOAP1, NT5C2, FHIP2A, ZNF586, SERTAD1, PRKCZ, TBCE, DERL1, CYTH2, PLAAT4, TBCA, ABCB8, PISD, METAP2, LRRFIP2, NACA,
CHMP5, ZP4, UBR3, TMEM106A, SERAC1, TRIM5, MAPK8IP3, SRXN1, ZNF461, GNRH1, B4GALT4, RBM5, CLCN6, PCYT1A, EIF3L, RNF121, ANXA7, RPS20, MYO18B, DVL3, NEK1, CCNG2, ATOSB, CCDC82, KRTAP11-1,
MRPL45, LIN54, PEA15, ACP2, RAB2B, ANKHD1, PRKAB2, MPHOSPH10, ZBED6, ZNF71, PSMD13, UBOX5, TRIB1, UCHL1, ST3GAL6, ZFAND5, RPSA, ILF2, ASB8, XAB2, CHI3L1, VPS45, PSMD12, NUDT9, ERN1,
NLRP7, FNBP4, MTMR3, CAMLG, CEP57, PDIA6, PRDX5, MAPRE3, ZFYVE1, PSMA4, ABHD4, ATP6V0A1, MAIP1, HEXA, HSPA6, DIO2, MOK, SLC31A2, HDHD3, APOBEC3B, CLK4, SLC51A, MRNIP, RPS6, TFE3,
BAG2, ZNF410, COXFA4, PCDHB2, PDCD1LG2, GPR75, GTF3C5, SLC4A1AP, DYNC1I2, PSMC1, KANSL2, CT45A10, RBM22, COLEC11, EPG5, RTCA, SKP1, FBXO38, ATG4A, CLTB, TERF2IP, CREM, DCTN3, RPS8, RELCH,
MANF, NAA20, RPS19, HNRNPH1, CRK, CRIM1, EAPP, IRAK4, DDIT4, TCEA1, CYB5R1, TNIP1, DDX20, OLAH, RPL26, PSMC3, ZFAND3, BCL2L13, SUGT1, L3MBTL2, S100A2, RPL4, TMEM255A, CCNL2, IER3,
C1orf54, SLC25A6, IGHMBP2, SPTY2D1, TEPSIN, AP2B1, ACOX1, SPRR1A, SAT2, HAUS8, TMEM50B, EID3, OPTN, PSMC5, ZNF317, CLIP4, IRGQ, ZCCHC8, ICAM1, GADD45A, RGS1, GARIN1B, NDUFB9, ABHD17B, FRRS1,
ACOT13, COPA, KDM3A, DYNC2H1, STX16, DCAF8, EIF4B, STX5, PLOD2, PIP4P1, PHF1, FKBP14, ZRSR2, FICD, CNOT4, MACO1, RPL34, SECISBP2L, AKAP8L, ZNF548, PSMA1, NCKAP1L, PRNP, WIPI1, FAM229A,
PSMB5, STRIP1, IGF2R, FBXO42, IDH1, TSPAN9, CCDC150, DHX38, COG1, ATPAF2, PCDHA11, RRM2, SLC39A14, RPL27A, PDE1B, MFN1, TEX14, GFPT1, RPL11, MIDN, H3-3B, TOX4, WASL, UQCC6, PMAIP1,
CYTIP, ZNF93, PITRM1, RPS21, SFTPB, DENND4C, EIF3F, LAPTM4A, NSDHL, ELF4, MAP1LC3B2, ELF3, IL23A, ATP6V1G1, CYB5D1, SLC26A11, USP5, KDM6A, RNF138, NUMB, RPL18, HINFP, STX12, LUC7L, MTMR11,
CDH15, CCL25, C3AR1, ZNF165, SLC20A1, LGALS9C, NPHP3, YY1AP1, CCDC126, CCDC47, CENPT, P4HA2, SAP30BP, SLC38A3, ILDR2, SPTBN5, PYDC1, NLRP1, RPS27A, DUSP12, KLF6, TESK2, P4HB, TOM1L2, CTSD,
B4GALT3, BNIP1, PSMD14, DLG5, CALCOCO1, VPS29, MPZ, ZNF622, AP4B1, LMBR1L, RGS2, LYSMD1, ZNF547, TXNRD1, ALAS1, GPATCH1, TMEM63B, ATP2A2, PRH1, SSX4, GCNT2, YPEL4, TBPL2, ERLEC1, GOLGA3,
RNF10, RPL10A, KCTD7, RIPK3, AP3S2, COL11A2, CEP126, MXD4, PLCXD2, LGALS3, GNPDA2, NFKBIZ, NPEPPS, BIN1, RPS15A, TANGO2, SGTB, ATP6V1A, TIRAP, UTP11, ABCF3, MAN2B1, TCAF2, HSPA9, IFNGR1,
ARF4, BOD1, SRPRB, BBS4, HSPA1A, GON4L, RNF19B, RPL32, KCTD6, CHRNB1, CACYBP, ARK2N, GPHRA, APOOL, PSMA5, DIP2C, SLC5A3, PBXIP1, PSMD6, RPL13A, MED23, SDF2L1, CLEC4D, BRD2, GOLT1A,
DFFA, CCDC43, EIF4A2, SART3, MOG, EEF1A1, DYNC1LI1, YBX3, RPS12, SELENOM, DPF2, SGK3, ANP32E, MRPL9, EAF1, MIS12, SMPDL3A, UNC45A, ITGA10, CCL4, PAQR5, NR1D2, ERP44, TUBA4A, ZCCHC17,
MOSPD1, IGBP1, MAST4, C3orf18, CLDN15, NOP56, IKZF5, POC5, KLHDC7B, IFIT2, CNIH1, UBR4, UGDH, EIF5, LCN12, PALLD, CD274, PSMD4, RPL39, UBB, TTC28, NBPF14, TRIM68, HAPSTR1, HOXD11,
TP53BP1, LNPK, DCUN1D3, CBR3, VWA5A, TUSC3, SLC25A38, DNAJB5, PHTF1, FLYWCH1, NQO2, NFE2L1, RBM11, NAT9, CSRNP2, B4GALNT1, PPP2CB, JKAMP, TMEM255B, NBPF11, TUBA1C, DLX3, TOR1B, RPS13, POU2AF1,
PLAA, USP35, TSC1, CHORDC1, UBQLN1, VEGFA, VAMP1, UBFD1, ZNF184, FBXO30, SEPHS2, RPL5, BTG2, PSMA6, SNW1, DNAJB4, RPL30, TBR1, IL15, TSTD2, GTSF1, RPL27, ZBTB43, TBC1D23, SHC1,
NIT2, APOL2, RASSF6, HSP90AA1, PTAFR, DOK1, EIF3G, SLMAP, BCAS1, GGNBP2, AKT1S1, ATG13, SEMA3E, SERINC2, AHSA1, AIFM2, ING4, INTS4, TDO2, TTLL3, TOPORS, ZNF335, CENPC, LETMD1, DOLPP1,
RACK1, GTF2F1, TNFRSF1A, NBR1, NTRK2, N4BP2L2, PLIN2, ZNF778, MAFG, FXR1, MAPK6, BABAM1, TEAD3, CRELD2, STK40, CLTC, U2AF1L4, TRAFD1, SLC38A1, ANKRD23, ATMIN, PSMB3, EDA2R, WDR44, NRBF2,
TMEM101, ATOX1, MAPRE2, SRP19, RPS3, ZNF75D, CFAP47, SEC11C, RAB5IF, WDR19, RPL19, OSBP, FBXO32, ZNF224, TBC1D19, CCDC134, GABARAPL1, ZNF79, WDR83, VCF1, FBXO7, IARS1, HTATIP2, LIPH, PPP1R11,
CCNC, CALHM5, PRRC1, GTF3C3, REXO2, STAM, TFG, KSR1, TAF7, UBXN1, RHEBL1, EDEM1, NUCB1, EIF3E, MYOM1, RNASEL, GOLGA8B, NOP53, HUWE1, RPLP0, PSMB4, CD80, TRIB3, MTO1, TMT1B,
HYOU1, COX19, POLR3F, GPATCH2L, LIN37, ZNF7, EEIG1, ZNF235, BCL6, DERL3, SGK1, KCTD20, ADPGK, RPS7, RNF115, AKR1C1, RRM1, NXPE3, TES, MAPK7, RASAL1, STAT2, ODAPH, UBR2, SLC35F6,
SACK1G, RB1CC1, PARP14, ZNF331, ASB7, GHITM, HOXA1, SERTAD3, C17orf58, ABCA1, PLPP5, CWC25, ZNF211, BET1L, ZBTB49, DLX2, ABCD4, TMEM167B, CHPF2, CDK11A, CCL4L2, GPD1, PACSIN2, THG1L, TBP,
OSBPL2, UBE2Z, NFRKB, RNF111, ABHD2, NPIPB2, SPTAN1, SGSM1, JMY, ZNF3, NAP1L3, SFTPA2, CHD8, ZNF304, NCSTN, ERO1B, PSMC4, CUL7, SLC7A11, HSPA8, ISG20, PRDM11, HCN2, S100A11, SQSTM1,
FKBPL, PLEKHM3, GINS3, TTLL7, KCNK1, FAM219A, GPAT3, DYNC1H1, RSL24D1, CRY2, RELT, CFAP36, FAM13A, SNX10, UFD1, COX7A2L, MXD1, DTD1, ROM1, NBAS, EPCAM, SLC9A9, PELI3, PIR, ANKMY2,
TMEM87A, THEMIS2, COLQ, FAM53C, OTUD5, NSFL1C, TAF13, PSMA3, TTC22, GOLGB1, PHKG2, GAB2, INO80B, PSMB2, ZNF222, PARP4, HNRNPA1, HOXC6, GMPR2, NLRP11, GCNT3, SEC24D, USP30, SYVN1, DUSP16,
NLRP2, MTHFR, KRT2, JUN, SOCS3, CCDC159, LHFPL2, SRGN, UBR1, AP5Z1, EIF1AD, VSIG2, RAB5B, GPR107, ARL8A, DDR1, TMF1, RPL15, DRC4, MRPS11, LIMS1, ZNF613, SYNJ1, ECPAS, PDCD4,
IFRD1, CYP19A1, H2BC21, BAG3, ADAM9, ITGAV, CCDC186, ANXA6, ST13, HPSE, WASHC2A, ZNF774, CWF19L2, SLC35B1, SOD1, PLXND1, HERPUD1, ZNF484, VIPAS39, KCTD10, PELO, LAMP2, ULK1, ATF4, STX6,
MNMIP1, KIF2C, WDR74, LRRC69, PRKAB1, PSMD2, ZNF14, EEF1G, CALCOCO2, TUBA1A, ATF7IP2, ABCB1, RND1, GLIPR1, FBN2, PRPF3, CLIC2, PPP1R15A, FGD3, MSRB1, MCF2L, CARS1, BCL11B, KANSL1, TFDP2,
GNS, PLEK, SCN4A, MOB2, DDIT3, GPATCH3, CISD2, MSTO1, MKRN1, ASCL1, TXN2, CREB3L4, PIGA, SEC22B, ASXL1, SDHAF2, STEAP1, ZNF804A, FASTKD5, CLEC7A, NXF1, ORC3, SELENOS, GOLGA2, USP47,
RNF7, SUPT6H, VCP, NAXD, IPO13, GRHL1, WDR26, RCAN1, CLU, PSMA2, CHMP2B, CCNL1, CRELD1, TRAF1, KLHL3, BLZF1, GTPBP2, OSER1, H4C15, KIAA0513, ABCG1, SLC16A6, AFF4, KIAA1191, DYRK1B,
DQX1, PSMC2, DCTN4, DNAJC6, RANBP10, CFAP73, GOSR2, PGGHG, GSR, ITGB1BP2, SSX4B, CANX, NIPAL4, BRIP1, DEDD2, SELENOK, ID1, IRAK2, MAP1LC3B, BRF2, RPS18, BRD8, PNRC1, MDM2, PMM1,
OASL, RAB21, KLC4, CTSK, TAX1BP1, FBXO16, SLC30A7, ADRM1, TBC1D20, AZIN2, TPT1, CREBRF, SGSH, SYTL1, SLCO2B1, SETD5, C2CD2L, TMEM205, ASF1A, NRBP1, ABCA5, TAF9, ARHGAP9, FNDC3B, ANKHD1-EIF4EBP3,
HSPH1, NDEL1, OS9, SEC13, DNTTIP2, AIM2, HBE1, ATG12, TALDO1, MED8, EIF2A, TDRD9, MINDY4, DNAJC7, RPL35A, IBTK, TMEM41B, TLX2, GPX3, ZFP36, ZSWIM8, EMG1, POMP, WARS1, EEF1B2,
PLAUR, CNPY4, DPH3, SDE2, NR4A2, CLASP1, ZNF10, CTNNA1, LGMN, PRDM2, ATG14, ZFPM1, IL18BP, BBS12, LGSN, PEX19, SUPT7L, RPL17-C18orf32, KAT7, SEMA6C, RIMS3, SLC10A7, ATP6V1D, CCNB1IP1, CSRNP1,
TJP2, RRP12, TOE1, MLLT11, FTL, SORBS1, IL10RA, LPXN, LCP2, NAPB, YPEL5, RTCB, BLVRB, NPC1, NPIPA9, PER1, DMAP1, GPKOW, CTR9, KLF3, ABHD3, CLN8, ATP6V1B2, RPL12, RPS23,
HEXIM1, AREG, AMPD3, RPS6KC1, SYT12, LONP1, MED15, PPP2R5B, TM2D2, MFAP3L, CFLAR, TPP2, MAGT1, PTPRJ, ACADVL, ASIC5, DNAJB11, CAMK2G, NABP1, NCKAP1, SAGE1, TBC1D15, EIF3H, DNAJB2, NGRN,
HES7, ATL1, REPS2, ZNF655, PDIA4, HGS, PSMB6, IST1, SLC25A37, GCLM, ADAM17, APOA1, JMJD6, EGF, TUBE1, BTG4, ZSCAN26, TNFRSF10B, DOK4, TLR6, STK11IP, SESN2, GARS1, MRPL10, CERS6,
SH3BGRL2, RNF113A, DNAJB1, SPEF1, PI4K2A, DGKG, GAPDH, ZNF142, PELI1, PSMD11, ZNF175, RNF6, CKS1B, STIP1, HBP1, SAMD9L, PEX11A, SUPV3L1, GNPDA1, GTF2B, TMX3, SQOR, ALS2, WSB1, PLRG1,
PCSK7, CCNK, GSTO1, CCDC93, PLEKHB2, TESK1, NCF2, CAMSAP1, BCAP31, NATD1, GPR156, C6orf62, PXDN, OSGIN1, SLC25A15, PRSS2, HSPD1, SPACA6, LRRC1, PSMD1, TNKS, UPP1, ATF3, ZNF823, KDM2A,
CIART, KCNH1, MAGEA10, TCP1, ZNF473, ZSCAN32, PDIA3, HELB, UBC, MFGE8, CTNNB1, CPEB2, SARAF, CFAP119, BICD1, FAF2, EXOC8, ZFP37, IMMT, CCL3L1, E2F6, ZNF263, SNX13, SLC2A3, TNFRSF10D,
FOXO3B, RBM48, MRPL18, RNF181, BMERB1, CEBPB, DLGAP3, RIOK3, HSP90AB1, SLU7, GSTP1, TRPC4AP, MYG1, MRO, HSF2, RNF25, GDF15, ZBTB40, GPN1, PI4KB, UGGT1, DHDDS, PSMA7, TMOD1, AQP10,
ENO2, LRRC37B, DUSP10, HSPA5, MAN1A2, MICU1, C9orf72, EIF4A3, ANKRD39, FOSL2, RPL31, RTN3, DNAJC3, USF1, PYCARD, DCTN2, CEP70, DDX27, C17orf67, TMEM59, RPL14, WDR45, RPS10, FRAS1, SLC15A2,
SCPEP1, MYLIP, SPATA31G1, SMOX, ATP10D, KIZ, PPY, SETX, SH3BGRL3, NRDE2, PIM2, BAZ2A, EIF6, ARRDC3, RAB39B, AARSD1, DAGLB, ANK2, PPHLN1, SULT1A3, ACAP2, TXNL1, ZNF555, NIBAN1, ZHX2,
PIK3IP1, USP27X, NFKBIA, IFI44, SLC25A28, USP38, IFIT3, VEZT, FTH1, DIAPH1, EXOSC1, EXOC7, CCDC142, ABI3BP, BTBD10, DNAJB9, DDX19B, CEMIP2, UNKL, SLC9A1, TMED7, METAP1, ACAD11, AAK1, ZNF615,
PDE12, SLAMF7, GLRX, NAT8, CDKN2AIP, IP6K2, CYLD, EIF2B4, TEX19, CLK3, ISCA1, ZFAND2A, PSMC6, VMP1, IFIT1, NBPF12, SPATS2, CLEC1B, PABIR3, ANXA2, MTRR, SNX9, MYL6B, SEL1L3, WDR62,
CDH23, KLHL21, PRDX1, CSNK1A1, CPNE2, CRLF2, STYK1, GDI1, CC2D1B, CCDC163, SEL1L, KIAA0232, ZNF133, ITPKC, RDH11, ZSCAN22, TMEM79, RPN1, ATG2A, PTGES2, GSDMC, NPLOC4, R3HCC1L, TUFT1, NQO1,
CDKN2B, SH2B3, ZNF57, MORF4L2, VPS11, KCMF1, DNAJC18, DNAJB6, BSDC1, TMEM18, DERL2, RSAD2, SUCO, KIAA1143, RPS4X, ZBTB7B, FANCG, CORO6, UBXN4, GCLC, TBC1D3L, MKRN2, GFRAL, CALR, KIF21A,
ZNF799, FCHSD1, MICA, GRIPAP1, MED31, OR51B5, YWHAG, PCGF1, ZNF343, SPTA1, NPAS1, SERINC1, SLC3A2, NKAPD1, PRICKLE2, MAP3K8, ALKBH6, MED13, TTC39A, SAMD4B, TNS1, TRIM31, CNBD2, GID4, RASSF1,
NGDN, VPS37A, DST, SURF4, KCTD9, HMOX1, ERC2, CLCC1, POLR3C, NECAP1, HSPA1B, CISH, PABPC1L, DDX56, ANXA1, CCDC174, FASN, SULT1A1, RPS5, MMS19, PLK3, ZKSCAN8, LURAP1L, EIF1, KDM4A,
RPL21, MPZL2, GARRE1, NDRG4, ABHD5, TUBB4B, H2BC4, USP3, DNAJC2, RPS9, FAM117A, FGF13, PSMD8, NPC2, KIF1B, ZNF227, PUS3, ISCU, FAAH2, BLOC1S2, TRAPPC2, EEF2, OSBPL3, MBD4, SPSB1,
PDE4B, EMP1, PASD1, TSC22D3, MICAL2, CCR7, TNNC1, EOLA2

Down-regulated or lower (588):
ABCB10, ABCD2, ABHD10, ABR, ACOD1, ACSF3, ADA, ADAM23, ADARB1, ADCY8, ADGRG5, AFG3L2, AGMAT, AGO2, AHNAK, AICDA, AKT1, ALCAM, ALDH5A1, AMER1, ANAPC1, ANKLE1, ANKRD16, ANKRD27, ANKRD33B,
ANKS6, APBA1, APBB1IP, APEH, ARHGAP31, ARHGEF2, ARHGEF3, ARHGEF39, ARID1B, ARL4C, ARL5A, ARL6IP6, ARMC10, ARV1, ASB13, ATP11A, ATP13A3, ATP1A3, ATP2A3, ATRAID, ATXN1, AURKA, B3GALT9, B4GAT1, BCAT1,
BCL2, BCL2L11, BCOR, BDH1, BIRC5, BLTP2, BMAL2, BMP2K, BMP6, BMP8A, BMP8B, BRCA2, BRI3BP, BTN2A2, C11orf24, C12orf75, C1GALT1, C21orf91, C4orf50, CADM1, CALHM1, CALM2, CAMK2D, CAMKK2, CAPN2,
CARMIL1, CARNMT1, CAV1, CBX5, CCDC138, CCDC141, CCDC69, CCM2, CCNA2, CCND1, CCND2, CCNY, CD38, CD44, CD99L2, CDC20, CDCA4, CDCA7, CDKN2C, CELF2, CELSR2, CENPA, CENPV, CERK, CFAP263,
CHPT1, CHST12, CHST15, CHST4, CHSY1, CLPTM1L, CMBL, CNTNAP1, COMMD3-BMI1, COQ2, CORO2A, CPNE7, CPT1A, CREB3L2, CRTAC1, CSK, CTSC, CUX2, CXCR3, CXXC4, CYP4V2, DBI, DDB2, DDI2, DDX17,
DENND10, DENND11, DGKH, DHCR24, DHCR7, DHFR, DHTKD1, DHX33, DIS3L, DIXDC1, DLAT, DMAC1, DNASE1L1, DNMT3B, DTX4, DUSP22, DUSP6, DUT, DYRK2, E2F5, E2F8, EBPL, EEF2K, EFR3A, EFR3B,
EIF1AX, ELK4, ELOVL6, EMB, EML4, ENDOD1, ENTR1, EPB41L1, EPHB2, ERGIC1, ERLIN2, ERMP1, ESPL1, ETV6, EVI2B, FAABTP, FADS2, FAM120A, FAM20B, FAM81A, FANCC, FANCF, FBH1, FBN1, FCHSD2,
FDFT1, FLII, FLOT2, FMNL3, FOXN3, FOXO3, FYCO1, FZD4, GABPB2, GALE, GALNT10, GALNT12, GALNT6, GAS6, GAS7, GATD1, GBP4, GCSH, GDF11, GIMAP8, GINS1, GLCCI1, GLIPR2, GLRX5, GM2A,
GNAZ, GOLGA8S, GOLPH3, GPC6, GPR155, GPR160, GPRC5D, GPRIN3, GPX7, GRM3, GTF2I, GTSE1, GVQW3, H2AC6, H2AZ1, H2BC5, H6PD, HEATR3, HEG1, HIP1, HLA-DMB, HMGB1, HMGN1, HMGN2, HMGN3,
HOMER1, HOMER2, HOXB9, HPGD, HS2ST1, HVCN1, ICAM2, ICMT, IDH2, IDH3A, IFNAR2, IKBIP, IKZF1, IL16, IL2RB, IMMP2L, IMPA2, INAFM2, INPP4A, INPP5D, INPP5F, INSIG1, IRAG2, IRF2, ITGA4,
ITGA6, JADE1, JAKMIP1, KANK1, KANK2, KCNA2, KCNA3, KCNMB4, KCNQ5, KCNS3, KCTD12, KDM1B, KHK, KIAA0930, KIF26B, KLF13, KLHL23, KLHL42, KRCC1, KYAT1, LAIR1, LDHA, LDLR, LMNB1, LMO7,
LNPEP, LOXL4, LPCAT1, LPCAT4, LRIG1, LRP8, LRRC14B, LRRC20, LRRFIP1, LSM12, MACC1, MAD2L1, MAP2K6, MARS2, MBNL1, MBNL3, MBTPS2, MCCC2, MCM3, MCMBP, MCUB, MECR, MED12L, MEF2C, MELTF,
MEST, METTL25B, MFHAS1, MFSD6, MIB1, MIPEP, MKI67, MLLT3, MMAB, MOB1A, MSI2, MSL1, MSMO1, MTCL1, MTDH, MTHFD1, MTMR12, MUSK, MYB, MYBPC2, MYCBP, MYH10, MYL12A, MYLK, MYO1G,
MYOM2, NAV1, NCAPD2, NCAPH, NCR3LG1, NDUFAF6, NEK6, NEMP2, NFATC2, NFE2L3, NIPSNAP2, NLRP4, NNT, NRAS, NREP, NSD1, NT5C1A, NTPCR, NUCKS1, OGDH, OMA1, OPN3, OXSR1, P2RX5, P2RY8,
PABIR2, PALM2AKAP2, PCLO, PCNX1, PCYOX1, PCYT2, PDE7A, PEG10, PHF10, PHF19, PHF20, PHF7, PIGM, PIGP, PIGW, PIGX, PIK3AP1, PIP4K2B, PITPNC1, PKP4, PLA2G12A, PLAC8, PLCG2, PLEKHO1, PLXNC1,
PM20D2, PMP22, PMVK, PODXL, POMK, POU2F2, PPA2, PPARGC1A, PPARGC1B, PPP1R16B, PPP1R9B, PPP3CA, PPP3CB, PREX1, PRG2, PRKAR1B, PRKCA, PRKCB, PRKRA, PRKX, PRMT7, PRPS2, PRXL2A, PSMB9, PSRC1,
PTBP3, PTCH1, PTEN, PTGR3, PTK2B, PTPN18, PTPN6, PTPN7, PUM2, PURA, PYROXD2, QTGAL, R3HDM2, RAB11FIP1, RAB31, RAB36, RAB37, RAB3A, RAD23A, RAP1GAP2, RAPH1, RASA3, RASA4, RASSF3, RAVER2,
RCAN3, RCCD1, RCSD1, RFT1, RGS14, RGS6, RHBDD1, RHOBTB2, RIPOR2, RMI2, RNASEH2B, RNF144A, RNF145, RNF170, RPIA, RRAGD, RUMY4, RUNX2, RXYLT1, S100PBP, SAMD1, SCD, SCHIP1, SCMH1, SCN9A,
SDC1, SECISBP2, SEH1L, SEMA3C, SEMA4A, SEPHS1, SEPSECS, SEPTIN3, SETBP1, SF3B3, SFMBT2, SFXN1, SH3BP5, SHMT1, SIGMAR1, SINHCAF, SLC16A7, SLC16A9, SLC1A4, SLC25A11, SLC25A13, SLC25A15, SLC25A24, SLC25A4, SLC25A43,
SLC25A5, SLC2A5, SLC35E3, SLC39A10, SLC44A1, SLC9A7, SLCO5A1, SMAD3, SMIM19, SMPD3, SNX18, SNX25, SORT1, SOX4, SP4, SPAG16, SPIB, SPIN4, SPRED2, SPRY1, SQLE, SSBP2, ST3GAL1, ST8SIA4, STARD5,
STAT1, STK17B, STK39, STRADB, STS, SUB1, SUCLG2, SVIP, SYNE3, SYNPO, SYT1, TARBP1, TASL, TASOR, TBC1D4, TBC1D5, TCAF1, TCF7L2, TCTN3, TEC, TERT, TET1, TFDP1, TFRC, TGFBR3,
TLE1, TLR7, TM7SF3, TMEM131L, TMEM170B, TMEM230, TMEM38A, TMPO, TMT1A, TMTC4, TMX4, TNFAIP3, TNFAIP8, TNFRSF11A, TNFRSF17, TNIK, TNRC6C, TOP2A, TP63, TRABD2A, TRAF3, TRAF3IP3, TRAK1, TRAM2, TRERF1,
TRIM25, TRIM65, TRIM9, TRPC4, TSEN2, TTPAL, TXNDC17, TXNDC5, TYMS, UBAC2, UBASH3B, UBE2E1, UBE2G2, UBE2J1, UHRF1, UNC13C, UNG, UROS, USP18, VAV1, VAV2, VMA21, VOPP1, WWC1, WWC3,
XXYLT1, XYLT1, YEATS4, YWHAH, YWHAQ, ZDHHC2, ZIC2, ZMYM3, ZNF121, ZNF217, ZNF22, ZNF608, ZNF706

Set: GSE171837 1 V 2 BORTEZOMIB HUMAN
Study: GSE171837
